# Main Source Tumor-Specific Antigens GSE113972 1

Organism: Homo sapiens
Source: Enrichr library RNAseq Automatic GEO Signatures Human
Set type: genes differentially expressed between conditions of a GEO RNA-seq study

Up-regulated or higher (250):
PAX5, SH2D4B, S1PR4, DDX17, RP11-690I21.1, FERP1, MTCO2P27, TMEM131L, MDM4, ARHGAP15, NRBF2P5, RP11-124L9.2, CLDN20, AC006116.22, RP11-128B16.5, PTK2B, CTC-436K13.4, MYB, RP11-434C1.4, AC005154.7, NIN, RP11-475I24.7, ELOA3P, P2RX1, AC006994.1,
SNX32, DDX11, RP13-638C3.6, RNASE13, ASS1P1, NKTR, NPIPB11, HNRNPDL, TMPRSS11CP, KLHL6, RP11-488L18.4, TCL1A, HMGB3P4, ELOCP28, AC006509.4, RP11-430C7.2, SF1, GMFG, PAN3, GH1, RANP3, FBXO41, TOP2B, ARMH2, ZNF296,
MICAL1, AOX2P, RAD23BP1, RP11-231N9.1, IKZF1, FFAR1, RP11-694O4.1, RP11-631M21.7, ELOCP19, KRTAP5-7, ARPP21, SPN, CTD-2083E4.5, RP11-1023L17.1, SLC34A3, HMGA1P2, UHRF1, IGLL1, BLK, TPMTP2, EGLN3P1, CEP135, NPIPB9, NCKAP1L, RP11-5N19.3,
RP11-564A8.4, RIMKLBP2, RP11-382A20.1, ARHGEF6, CXCR4, RP11-231C14.4, KDM2B, RP11-220I1.4, FCF1P5, LY6G6C, ADAM1A, DNAH1, CCNL1, AHSA2P, WASH5P, SYNE3, RP11-114H24.2, DOK3, CRIP1P2, FLI1, TMEM14EP, RP11-242D8.2, SASH3, VPREB3, KRT8P34,
AC000041.8, RP11-797H7.1, RP1-102E24.6, RP11-551L14.7, CELF2, CD22, SUMO2P19, INPP5D, AC005154.8, SAMM50P1, PHB1P9, TCF3, MYSM1, SUGP2, RP11-584P21.4, ZNF439, RP11-108A14.2, NPIPB4, PHACTR1, RP11-188C12.2, HSF5, BACH2, TUBA3E, ACP4, ZNF70,
ITPRIPL1, MTATP6P27, MKI67, ZCCHC7, TAS2R46, AC092798.2, RP11-564A8.8, ASH2LP1, FNBP4, CCDC62, TPT1P10, ATP5PDP4, TTLL3, DOCK2, FADS3, HERC2P9, FAM238A, RP11-17P16.2, TAS2R18P, TTC24, NPIPB5, NPIPB3, AC002400.1, CEP152, SBF1,
SLC23A1, CHCHD2P8, LINGO3, CLK1, PRDX3P1, EZH2, BNIP3P25, RP11-551L14.8, AC096949.1, KCNA6, CH17-64J14.4, HPS4, PXK, RP1-179N16.3, RP11-16L9.1, HNRNPH1, MYCBP2, RP11-34E5.4, SMG1P7, CIMIP2A, SYNGAP1, STARD9, CTB-133G6.1, GALNT8, MYO15B,
CENPUP2, RP11-568G11.4, FERMT3, CARMIL2, RASGRP2, RP11-203L2.3, DNHD1, SMG1P3, AL590762.10, RPL12P1, MTND2P40, RP3-425C14.6, PNISR, RP3-522J7.5, MAP4K1, BTBD18, LAT2, CTD-2318O12.1, PIK3AP1, CTB-78O21.1, RCSD1, ARGLU1, KRTAP5-8, B4GALNT2, SSBP2,
APBB1IP, KAT6A, AC092881.1, SEPTIN6, FAM193B, AP000347.2, NIBAN3, BLNK, NPIPB7, SMG1P6, RP11-677M14.6, RP11-17E4.1, PTTG2, SLC7A6, AC006946.12, RP11-22B23.2, CBX5P1, LENG8, ATRNL1, RP3-453I5.2, SMG1P1, GRK2, RBM33, LCP1, AC105052.1,
STK26, ANKRD63, CD19, MEGF11, DOT1L, LY6G5B, CLEC2D, RP11-22B23.1, RPL36AP15, AFF3, TUBA3D, RP11-98J23.1, AOX3P, AVPR2, EBF1, IGHVIII-76-1, DCLRE1C, CNTRL, HSPE1P13, MAPKBP1, RAG2, NRROS, KYNUP1, HERC2P2, RP11-558F24.2

Down-regulated or lower (250):
AADAC, ACE, AGTR1, AMOTL2, AP1M2, APOC1, APOC4-APOC2, APOE, AQP9, ARHGEF10L, ARMCX7P, B3GNT3, BACE2, BCHE, BMX, BPIFA1, BTC, C11orf52, C1orf115, C1orf116, C1QA, C1QB, C1QC, C3, CADPS2,
CARD10, CAVIN3, CCL14, CCN1, CD14, CD151, CD276, CD63, CDC42BPB, CDC50B, CDH1, CDS1, CEBPD, CFB, CFI, CHSY3, CLDN4, CLIP4, CPA3, CRABP2, CSTA, CTSD, CTSL, CXCL5, CXXC4,
CYP1B1, CYP2J2, CYP39A1, CYP7B1, CYYR1, DIRAS3, DMTN, DPYSL3, DZIP1, EDNRA, EDNRB, EGFL6, EGFR, EHF, EMID1, ENPP5, EPB41L3, EPHB2, EPN3, ERBB3, ESPN, ESRP1, FAM162B, FBLIM1, FCER1G,
FCGR3A, FHIP1A, FIBIN, FNDC4, FTL, FZD4, GALNT18, GJA1, GLIS2, GLRB, GOLM1, GPHN, GPNMB, GRHL2, HES4, HK3, HNMT, HOOK1, HOXD8, HPN, HSPA1B, HTRA1, ID1, IL1RN, IL20RA,
IL36R, INAVA, INPP5J, IRX3, ITGB5, ITGB6, KCNJ8, KCNK1, KDF1, KDR, KITLG, KLHDC8B, KRT18, KRT19, KRT7, KRT8, KRT80, LAD1, LAMB3, LGALS3, LIN7A, LLNLF-173C4.2, LPAR1, LRIG3, LURAP1L,
LYNX1, MAFB, MAL2, MAOA, MAP7, MAPK15, MB21D2, MEIS3P1, MICAL2, MID2, MLF1, MLPH, MMP12, MNDA, MOCS1, MPDZ, MPZL2, MYH14, MYO1D, MYO5B, MYO6, NID1, NKX2-1, NNMT, NPNT,
NR2F1, NR2F2, OLFM1, OVOL2, P2RY1, PARVA, PBX1, PDGFB, PDLIM5, PGR, PHKA1, PHLDA2, PKP3, PLA1A, PLBD1, PLEK2, PLOD1, PLPP3, PLS3, PLSCR4, PROS1, PRSS22, RAB25, RAB32, RAI2,
RASD2, RBBP8NL, RCAN2, RGL3, RHOD, RNASE1, RORC, RTN1, S100A14, SACK1E, SASH1, SCEL, SCRN1, SDC4, SFTPA2, SH3BGRL2, SH3BP4, SHC2, SHROOM2, SHTN1, SIGLEC5, SIX4, SLC1A1, SLC22A15, SLC34A2,
SLC40A1, SLC41A2, SLC6A14, SMAD6, SMARCA1, SMPDL3A, SMPDL3B, SNX7, SOWAHB, SOX9, SP5, SPATA18, SPDEF, SSTR1, STAT3, TACSTD2, TBX3, TCEAL7, TDRD6, TDRP, TEAD1, TENT5A, TFF1, TGFA, THAP10,
TIMP3, TJP1, TM4SF1, TMEM171, TMEM26, TMEM37, TPSAB1, TPSD1, TREM2, TSPAN1, TSPAN12, TSPAN6, TUSC3, TWIST2, TYRP1, VSIG4, VSTM4, VWA1, WNT7B, WWC1, WWC2, WWTR1, XCL1, YAP1, ZFYVE28

Study: GSE113972
